Organism: Homo sapiens
Source: Harmonizome dataset CMAP Signatures of Differentially Expressed Genes for Small Molecules
Set type: small molecule perturbation
Association: gene-small molecule associations by differential expression of gene following small molecule perturbation
Measurement: gene expression by microarray

Increased expression (97):
- ABCG1 (ATP binding cassette subfamily G member 1)
- ABHD6 (abhydrolase domain containing 6, acylglycerol lipase)
- ACYP1 (acylphosphatase 1)
- ADAMTS13 (ADAM metallopeptidase with thrombospondin type 1 motif 13)
- ADK (adenosine kinase)
- ALDH1L1 (aldehyde dehydrogenase 1 family member L1)
- ANGPTL2 (angiopoietin like 2)
- ANKMY1 (ankyrin repeat and MYND domain containing 1)
- APOBEC2 (apolipoprotein B mRNA editing enzyme catalytic subunit 2)
- AREG (amphiregulin)
- ARSD (arylsulfatase D)
- ASPH (aspartate beta-hydroxylase)
- ATP11A (ATPase phospholipid transporting 11A)
- ATP6V0A2 (ATPase H+ transporting V0 subunit a2)
- AZI2 (5-azacytidine induced 2)
- BLNK (B cell linker)
- BMP1 (bone morphogenetic protein 1)
- BMP2K (BMP2 inducible kinase)
- BRD3OS (BRD3 opposite strand)
- CC2D1A (coiled-coil and C2 domain containing 1A)
- CCR8 (C-C motif chemokine receptor 8)
- CDA (cytidine deaminase)
- CDADC1 (cytidine and dCMP deaminase domain containing 1)
- CELSR3 (cadherin EGF LAG seven-pass G-type receptor 3)
- CIAO1 (cytosolic iron-sulfur assembly component 1)
- CILK1 (ciliogenesis associated kinase 1)
- CSGALNACT2 (chondroitin sulfate N-acetylgalactosaminyltransferase 2)
- CUL2 (cullin 2)
- CYP1A1 (cytochrome P450 family 1 subfamily A member 1)
- CYP1B1 (cytochrome P450 family 1 subfamily B member 1)
- CYP2C9 (cytochrome P450 family 2 subfamily C member 9)
- DNAJC24 (DnaJ heat shock protein family (Hsp40) member C24)
- DPF1 (double PHD fingers 1)
- DSTYK (dual serine/threonine and tyrosine protein kinase)
- EGR1 (early growth response 1)
- EPB41L1 (erythrocyte membrane protein band 4.1 like 1)
- FBXL8 (F-box and leucine rich repeat protein 8)
- FCMR (Fc mu receptor)
- GUSBP3 (GUSB pseudogene 3)
- H3C2 (H3 clustered histone 2)
- HYMAI (hydatidiform mole associated and imprinted)
- ING1 (inhibitor of growth family member 1)
- ITM2B (integral membrane protein 2B)
- KCNIP1 (potassium voltage-gated channel interacting protein 1)
- KRT8 (keratin 8)
- KRT83 (keratin 83)
- LEFTY2 (left-right determination factor 2)
- LOC157562
- LOC390998
- MACF1 (microtubule actin crosslinking factor 1)
- MADCAM1 (mucosal vascular addressin cell adhesion molecule 1)
- MARK4 (microtubule affinity regulating kinase 4)
- MMP13 (matrix metallopeptidase 13)
- MMP25 (matrix metallopeptidase 25)
- MOBP (myelin associated oligodendrocyte basic protein)
- MTCL2 (microtubule crosslinking factor 2)
- NDE1 (nudE neurodevelopment protein 1)
- NDUFAF5 (NADH:ubiquinone oxidoreductase complex assembly factor 5)
- NPEPPS (aminopeptidase puromycin sensitive)
- NR2F1 (nuclear receptor subfamily 2 group F member 1)
- NR3C1 (nuclear receptor subfamily 3 group C member 1)
- NRF1 (nuclear respiratory factor 1)
- OLFM1 (olfactomedin 1)
- OPLAH (5-oxoprolinase, ATP-hydrolysing)
- PDE4C (phosphodiesterase 4C)
- PLA2G6 (phospholipase A2 group VI)
- PLCH1 (phospholipase C eta 1)
- PLEK (pleckstrin)
- PLG (plasminogen)
- PLPBP (pyridoxal phosphate binding protein)
- PMCHL1 (pro-melanin concentrating hormone like 1 (pseudogene))
- POFUT1 (protein O-fucosyltransferase 1)
- RAB33A (RAB33A, member RAS oncogene family)
- RCBTB1 (RCC1 and BTB domain containing protein 1)
- RCBTB2 (RCC1 and BTB domain containing protein 2)
- RERE (arginine-glutamic acid dipeptide repeats)
- RND2 (Rho family GTPase 2)
- RPL26 (ribosomal protein L26)
- RPS6KA2 (ribosomal protein S6 kinase A2)
- RPS6KA5 (ribosomal protein S6 kinase A5)
- S100A11 (S100 calcium binding protein A11)
- SFI1 (SFI1 centrin binding protein)
- SLC24A1 (solute carrier family 24 member 1)
- SLC5A2 (solute carrier family 5 member 2)
- TANK (TRAF family member associated NFKB activator)
- TEX14 (testis expressed 14, intercellular bridge forming factor)
- TMT1A (thiol methyltransferase 1A)
- TRPM2 (transient receptor potential cation channel subfamily M member 2)
- TSKS (testis specific serine kinase substrate)
- TTF2 (transcription termination factor 2)
- VAMP4 (vesicle associated membrane protein 4)
- VN1R1 (vomeronasal 1 receptor 1)
- WDFY3 (WD repeat and FYVE domain containing 3)
- WHRN (whirlin)
- YIPF4 (Yip1 domain family member 4)
- ZCCHC4 (zinc finger CCHC-type containing 4)
- ZNF750 (zinc finger protein 750)

Decreased expression (100):
- AGMAT (agmatinase (putative))
- ALOX12 (arachidonate 12-lipoxygenase, 12S type)
- ARC (activity regulated cytoskeleton associated protein)
- ARHGDIB (Rho GDP dissociation inhibitor beta)
- B3GNT2 (UDP-GlcNAc:betaGal beta-1,3-N-acetylglucosaminyltransferase 2)
- BICDL1 (BICD family like cargo adaptor 1)
- BMP3 (bone morphogenetic protein 3)
- C22orf46P (chromosome 22 open reading frame 46, pseudogene)
- C8orf44 (chromosome 8 putative open reading frame 44)
- CBX8 (chromobox 8)
- CD82 (CD82 molecule)
- CDK6 (cyclin dependent kinase 6)
- CFHR4 (complement factor H related 4)
- CHM (CHM Rab escort protein)
- CHRNB1 (cholinergic receptor nicotinic beta 1 subunit)
- CIDEB (cell death inducing DFFA like effector b)
- CKMT2 (creatine kinase, mitochondrial 2)
- CLSTN2 (calsyntenin 2)
- CMKLR2 (chemerin chemokine-like receptor 2)
- COPZ2 (coat protein complex I subunit zeta 2)
- CRYBB2P1 (crystallin beta B2 pseudogene 1)
- CTIF (cap binding complex dependent translation initiation factor)
- DAAM2 (dishevelled associated activator of morphogenesis 2)
- DDIT3 (DNA damage inducible transcript 3)
- DDX51 (DEAD-box helicase 51)
- DLL3 (delta like canonical Notch ligand 3)
- DNAJC28 (DnaJ heat shock protein family (Hsp40) member C28)
- DNMT3A (DNA methyltransferase 3 alpha)
- DOCK3 (dedicator of cytokinesis 3)
- DPY19L1P1 (DPY19L1 pseudogene 1)
- DRD1 (dopamine receptor D1)
- DUSP9 (dual specificity phosphatase 9)
- EML4 (EMAP like 4)
- EPB41L5 (erythrocyte membrane protein band 4.1 like 5)
- ERO1A (endoplasmic reticulum oxidoreductase 1 alpha)
- FARP2 (FERM, ARH/RhoGEF and pleckstrin domain protein 2)
- FKBP5 (FKBP prolyl isomerase 5)
- FOXI1 (forkhead box I1)
- GBP2 (guanylate binding protein 2)
- GCNT2 (glucosaminyl (N-acetyl) transferase 2 (I blood group))
- GREB1L (GREB1 like retinoic acid receptor coactivator)
- H1-3 (H1.3 linker histone, cluster member)
- HCFC1 (host cell factor C1)
- HS3ST3A1 (heparan sulfate-glucosamine 3-sulfotransferase 3A1)
- HSD17B14 (hydroxysteroid 17-beta dehydrogenase 14)
- HSF4 (heat shock transcription factor 4)
- IBSP (integrin binding sialoprotein)
- IFI35 (interferon induced protein 35)
- IL1RAPL2 (interleukin 1 receptor accessory protein like 2)
- IRS4 (insulin receptor substrate 4)
- KANSL1L (KAT8 regulatory NSL complex subunit 1 like)
- KLK8 (kallikrein related peptidase 8)
- LOC79999
- LRCH1 (leucine rich repeats and calponin homology domain containing 1)
- MAOB (monoamine oxidase B)
- MAP3K1 (mitogen-activated protein kinase kinase kinase 1)
- MMP17 (matrix metallopeptidase 17)
- MNMIP1 (manchette microtubule inner protein 1)
- MUC3B (mucin 3B, cell surface associated)
- NKX3-2 (NK3 homeobox 2)
- NOCT (nocturnin)
- NOD2 (nucleotide binding oligomerization domain containing 2)
- NOS1AP (nitric oxide synthase 1 adaptor protein)
- NPPA (natriuretic peptide A)
- NPTX1 (neuronal pentraxin 1)
- NTF3 (neurotrophin 3)
- PADI3 (peptidyl arginine deiminase 3)
- PPARG (peroxisome proliferator activated receptor gamma)
- PRSS53 (serine protease 53)
- RAB30 (RAB30, member RAS oncogene family)
- RAI14 (retinoic acid induced 14)
- RFXAP (regulatory factor X associated protein)
- RGS2 (regulator of G protein signaling 2)
- RGS20 (regulator of G protein signaling 20)
- SERGEF (secretion regulating guanine nucleotide exchange factor)
- SERPINB8 (serpin family B member 8)
- SIGLEC15 (sialic acid binding Ig like lectin 15)
- SKAP1 (src kinase associated phosphoprotein 1)
- SLC44A1 (solute carrier family 44 member 1)
- SLC7A9 (solute carrier family 7 member 9)
- SOAT2 (sterol O-acyltransferase 2)
- SPTBN2 (spectrin beta, non-erythrocytic 2)
- STIM1 (stromal interaction molecule 1)
- SULT4A1 (sulfotransferase family 4A member 1)
- SYNC (syncoilin, intermediate filament protein)
- TARP (TCR gamma alternate reading frame protein)
- TBL1Y (transducin beta like 1 Y-linked)
- TFDP3 (transcription factor Dp family member 3)
- TM6SF1 (transmembrane 6 superfamily member 1)
- TMEM53 (transmembrane protein 53)
- TMEM8B (transmembrane protein 8B)
- TNFSF9 (TNF superfamily member 9)
- TNNT2 (troponin T2, cardiac type)
- USP27X (ubiquitin specific peptidase 27 X-linked)
- USP36 (ubiquitin specific peptidase 36)
- VPS50 (VPS50 subunit of EARP/GARPII complex)
- WDR33 (WD repeat domain 33)
- WDR76 (WD repeat domain 76)
- WNT16 (Wnt family member 16)
- ZNF480 (zinc finger protein 480)

Gene list: CP-320650-01-3905
